# CPC004 VCAP 24H-methyl 2,5-dihydroxycinnamate-10.0

Organism: Homo sapiens
Source: Enrichr library LINCS L1000 Chem Pert
Set type: genes differentially expressed after treatment with a drug or compound
Resource: https://clue.io/

Up-regulated or higher (27):
- ADCK2 (aarF domain containing kinase 2)
- ALOX5AP (arachidonate 5-lipoxygenase activating protein)
- ANKRD12 (ankyrin repeat domain 12)
- ATP9B (ATPase phospholipid transporting 9B)
- CACNA1I (calcium voltage-gated channel subunit alpha1 I)
- CD81 (CD81 molecule)
- CHIC2 (cysteine rich hydrophobic domain 2)
- CLN3 (CLN3 lysosomal/endosomal transmembrane protein, battenin)
- EP300 (EP300 lysine acetyltransferase)
- ERG28 (ergosterol biosynthesis 28 homolog)
- FOXC2 (forkhead box C2)
- HGF (hepatocyte growth factor)
- ICAM2 (intercellular adhesion molecule 2)
- ITIH3 (inter-alpha-trypsin inhibitor heavy chain 3)
- LSM14A (LSM14A mRNA processing body assembly factor)
- LYRM1 (LYR motif containing 1)
- MYLK (myosin light chain kinase)
- NRF1 (nuclear respiratory factor 1)
- NRSN2 (neurensin 2)
- NRTN (neurturin)
- OXCT1 (3-oxoacid CoA-transferase 1)
- PTK2B (protein tyrosine kinase 2 beta)
- RETREG2 (reticulophagy regulator family member 2)
- STAT5B (signal transducer and activator of transcription 5B)
- SYNGR3 (synaptogyrin 3)
- TFDP1 (transcription factor Dp-1)
- ZW10 (zw10 kinetochore protein)

Down-regulated or lower (19):
- EHD1 (EH domain containing 1)
- RBM6 (RNA binding motif protein 6)
- CCL5 (C-C motif chemokine ligand 5)
- ATP2C1 (ATPase secretory pathway Ca2+ transporting 1)
- SMNDC1 (survival motor neuron domain containing 1)
- ATXN10 (ataxin 10)
- HBS1L (HBS1 like translational GTPase)
- TAFAZZIN (tafazzin, phospholipid-lysophospholipid transacylase)
- ANGEL2 (angel homolog 2)
- HSPA1A (heat shock protein family A (Hsp70) member 1A)
- TOR1AIP1 (torsin 1A interacting protein 1)
- NUDT21 (nudix hydrolase 21)
- FKBP4 (FKBP prolyl isomerase 4)
- CDKN1A (cyclin dependent kinase inhibitor 1A)
- ANAPC5 (anaphase promoting complex subunit 5)
- TAF6 (TATA-box binding protein associated factor 6)
- AP2S1 (adaptor related protein complex 2 subunit sigma 1)
- CLINT1 (clathrin interactor 1)
- ATP6V0E1 (ATPase H+ transporting V0 subunit e1)
